gammaherpesvirus 68 (MHV-68)_mouse_brain_GDS4775_microbe:113
Mus musculus, Enrichr library Microbe Perturbations from GEO

Study: GDS4775
Set type: genes differentially expressed after infection
Resource: http://www.ncbi.nlm.nih.gov/geo/

Up-regulated or higher (314):
1200015M12Rik Cfap90 1700008F19Rik 1700012A03Rik Zc3h11d Cabcoco1 1700061I17Rik Mab21l4 2900012M01Rik 2900017F05Rik 4732496C06Rik 4930504C09Rik 4930525G20Rik Stk35os1 5330411J11Rik 5330428N10Rik 5830411J07Rik 5930409G06Rik 6530403G13Rik 6720468P15Rik 8030445P17Rik 8430429K09Rik 9130413E14Rik 9530020O07Rik A230038B01Rik
A230065C20Rik A230071A22Rik Kcnk9 AA408213 AA409587 Abca4 Acbd3 Acp5 Acr Acta1 Actn3 Adap2 Adgrg5 AI256396 AI661323 AK129341 Akr1b7 Akr1c14 Alb Angptl7 Ankrd35 Ankrd37 Ano3 Arhgap6 Asic4
Atl1 Atp2a1 AU015449 AU022554 Avp AY512938 B130052P14Rik B130055M24Rik B130065D12Rik B230208B08Rik B230303A05Rik BB163080 BB283564 Bbs5 BC024137 BC068157 Bend6 Bglap2 Bhmt Brinp3 Bst2 Bud13 C030026M15Rik C230034O21Rik C77798
C79607 C81608 Ca3 Cabp1 Casp8 Cavin2 Ccdc112 Ccl21a Cd1d1 Cd5l Cdk1 Cfap263 Ch25h Ckm Ckmt2 Cln6 Cmya5 Cnga4 Cntn6 Col8a2 Cox7b2 Cplx3 Cps1 Creg2 AIM1
Cstad Ctxn1 Cyp3a11 Cyp3a13 Cysltr2 D10Ertd709e D15Ertd180e D330022H12Rik D330040H18Rik D3Ertd797e Dancr Dlgap2 Dmrta1 Dmrtc1a Dnase1 Dock7 Dpagt1 Dpt Drd1 Dynlrb2 Efcab10 Ehd4 Eno3 Enpep Erdr1x
Esm1 F9 Fabp1 Fam174b Fas Folr1 Foxred2 Ftcd Fut9 G530011O06Rik Gab3 Gabrg1 Gal Gbp3 Gh Gm10632 Gm12371 Gm16405 Gm2769 Gm3609 Gm4415 Gm5089 Gm5148 Slc10a4-ps Gm8221
Gm9828 Gngt2 Gpr101 Gpr171 Grik1 H2-Aa H2-Eb1 Hacd4 Hao1 Hcrt Hk2 Hmgb1l Hnf4aos Hrh1 Hspb6 Ifi205 Ino80dos Kcne2 Kcnk5 Kcnq3 Kctd13 Krt18 Lancl3 Lat Lipc
Lipf Lmo3 LOC100048884 LOC100862268 LOC552876 LOC73899 Lpar6 Lrrc3b Lypd1 Mageb16 Magel2 Marchf11 Maz Mcf2 Medag Mgam Mgat4c Mir425 Mlf2 Moxd1 Mrc1 Mug3-ps Mug1 Mybpc2 Myh1
Myh4 Myl1 Mylpf Mylk4 Myom1 Myot Ncf4 Neb Nell2 Nlrc5 Nphs1 Nr1h3 Nr2e1 Nrp Nsmce2 Nudt9 Numbl Oas2 Or52a5 Ovgp1 Pax6os1 Pcbd1 Pcdh20 Pcdhb12 Pcdhb7
Pcsk9 Pdzrn4 Phf11d Pira1 Pla2g4a Plekhj1 Plppr5 Pmch Podxl2 Pou5f2 Prkcg Prl Prl2a1 Prorsd1 Prr32 Psg16 Psmb9 Psmd10 Ptprn Pvalb Qrfpr Rab39a Rbmx2 Rorb Rsph10b
S100a4 Scn1a Scrt1 Sdad1 Serpina1a Serpinb8 Sfrp2 Sft2d3 Sh3rf2 Slc17a6 Slc24a1 Slc26a10 Slc47a1 Slc4a5 Slc7a14 Slc8a3 Slfn10 Smpx Sox17 Speer4a1 Spen Spinkl Spp1 Srp54b Srrm4os
Stard6 Syt5 Syt9 Tac2 Taf1b Tamm41 Tcap Tceal9 Tenm1 Tex30 Tmem182 Tmem238 Tmprss11e Tnfsf13 Tnnc2 Tnni2 Tnnt3 Traf3ip2 Trhr Trim10 Trim30d Tspyl5 Ttn Ugt2b1 Unc13c
Usp18 Usp27x Usp9y Vgll3 Vwc2 Wdr55 Wdr5b Xlr3b Xlr4c Zcchc12 Zfp458 Zfp583 Zfyve9 Zswim7

Down-regulated or lower (286):
130004C03, Hectd2os, 1700063K16Rik, 2310066F23Rik, 2610019N06Rik, 2700029L08Rik, 2810032G03Rik, 2810049E08Rik, 2900001G08Rik, 2900079G21Rik, 3110047M12Rik, 4732419C18Rik, 4833422C13Rik, 4921509J17Rik, 4930519P11Rik, 4932441J04Rik, 4933411D12Rik, 4933425M03Rik, 4933427J07Rik, 5033430I15Rik, 5330431K02Rik, Gabrg3, 6330415B21Rik, Smim10l2a, 6330549D23Rik,
6430597G12RIK, 6430598H11Rik, 6720422M22Rik, 8030425K09Rik, 9130004J05Rik, 9130022E09, 9330102E08Rik, 9930031P18Rik, A030005K14Rik, A330008L17Rik, A330023F24Rik, A330102K18Rik, A430108G06Rik, A530079E22Rik, A930017M01Rik, A930035E12RIK, Abi3bp, Acad11, Ackr5, Acrv1, Actn2, Adck5, Adgrf4, AI195470, Aldh16a1,
Aldh1l2, Alkbh2, Apobec3, Apol8, Arap1, Arc, Asic1, Atp2b3, AU015603, AU018740, AU019796, B930012P20Rik, B930025B16Rik, B930093H17Rik, BB045044, BB166591, BC046401, BC048679, Bcat2, Bcl3, Btg2, C030009J22Rik, C030044O21Rik, C030046G05, C130051F05Rik,
C130098B18Rik, C230037E05RIK, C78692, C80258, C80998, Catsperz, Ccdc177, Ccdc43, Ccn1, Cd5, Cd69, Cdc42bpg, Cdhr1, Cdkn1a, Celf6, Celsr3, Cep152, Ces2c, Cfap45, Cfp, Chi3l1, Cidea, Clec3b, Comtd1, Cpne5,
Crh, Ctsh, Ctxn3, Cxcr3, D030041H20RIK, D5Ertd255e, D630004N19Rik, D930002L09Rik, Dbndd1, Dctpp1, Ddi2, Dgkk, Dkk2, Dleu2, Dlx1, Dmkn, Dnai2, Drc12, Dusp1, Dync2i2, Egr2, Elovl3, Epha6, Ephb6, Epor,
Evi2b, Fam53b, Fbxw5, Fgfbp3, Filip1l, Fkbp4, Flna, Fos, Fosb, Frmd3, Gal3st1, Garnl3, Gbp6, Gfap, Gm10699, Tmem35b, Gm13583, Gm15663, GM19550, Gm19935, Gm19966, Gm20274, Gm4988, Gm5141, Gnat2,
Gpihbp1, Gpr15, Gsg1l, H4c3, Hba-a2, Hbb-b1, Hck, Heatr3, H2ac23, H3c14, H3c15, Hmgcs2, Homer1, Homer3, Hoxa11, Hyal4, Ide, Ier2, Ighg1, Igkv6-23, Inf2, Irak2, Irf7, Irs2, Ipp,
Klra2, Lct, Lhfpl5, Lnx2, LOC100502705, LOC100503244, LOC100503611, LOC100504612, LOC74457, Lpin3, Lrp10, Lrrc24, Lrwd1, Ly86, Mab21l2, Man2b2, Map10, Mbd6, Mc3r, Med9os, Mefv, Mei4, Mfsd12, MGC7817, Mib2,
Midn, Mmp3, Mogat1, Mtif3, Mxra8, Myd88, Myh7, Nat8, Ninl, Nop9, Npas4, Nr4a1, Ntmt1, Ntn5, Oaf, Oxld1, P3h4, Pard6a, Parp12, Pcdhb3, Pdyn, Pecam1, Piezo1, Plin2, Pold4,
Polm, Ppil6, Psapl1, Pygo1, Rasal2, Rasl10a, Rasl12, Rgs8, Ripk3, Rtkn, Ruvbl2, S100a5, Sap30, Scand1, Serping1, Sgsm3, Sh2d4a, Shisa7, Sik1, Siral2, Slc11a1, Slc14a1, Slc2a5, Slc4a3, Slc6a7,
Slc7a10, Slc8b1, Spata7, Spo11, Spred3, Ssc4d, Sucnr1, Syndig1, Tbx22, Tfcp2, Thbs4, Tjap1, Tk1, Tmem132a, Tmem139, Tmem44, Tmem87a, Tnfrsf25, Ttpa, Tubb3, Txnip, Vwa1, Vwc2l, Wdr90, Wnt9a,
Zfp133-ps, Zfp189, Zfp229, Zfp286, Zfp454, Zfp811, Zfp866, Zic2, Zic3, Zfp93, Zfp692
